# 3B Articular Altering Chondrocyte GSE85148 1

Organism: Mus musculus
Source: Enrichr library RNAseq Automatic GEO Signatures Mouse
Set type: genes differentially expressed between conditions of a GEO RNA-seq study

Up-regulated or higher (250):
2900026A02Rik, Abat, Abca1, Abca2, Abca3, Abi3bp, Abtb2, Acan, Acta2, Actn1, Adamtsl1, Adgrg6, Aff3, Ahnak2, Aldh1a7, Amotl2, Antxr1, App, Arf2, Arhgap21, Arhgap28, Arhgap31, Arhgef18, Armh4, Atp10a,
Atp6v0a4, Atp9a, Basp1, Bmp3, Bmp4, Boc, C1qtnf1, C1qtnf3, Cald1, Camk4, Cavin2, Cbr2, Ccdc80, Ccn2, Ccn4, Cdkl5, Chd3, Cited2, Clec3a, Clip1, Clstn1, Cltb, Cnmd, Cnn2, Col11a1,
Col12a1, Col1a1, Col2a1, Col4a5, Col5a1, Col5a2, Copg2, CR974586.6, Crlf3, Cryab, Cstpp1, Cthrc1, Ctnnal1, Ctnnd1, Cyp26b1, Daam2, Dab2, Dag1, Dbn1, Dbp, Dcn, Ddah1, Deptor, Dkk3, Dock7,
Dstn, Edar, Efnb2, Ehbp1, Ehd3, Enah, Enpp5, Ephb6, Faah, Fads1, Fads2, Fam43a, Farp1, Fat4, Fbn1, Fbn2, Fhl2, Flnb, Flnc, Fn1, Fndc1, Fosl2, Fscn1, Fst, Fstl1,
Fxyd6, Fzd8, Gal3st2, Gask1b, Ghr, Gls, Gm21451, Gm3055, Gpc4, Gpsm1, Hapln1, Htra1, Ibsp, Ids, Igf1, Igf1r, Igfbp5, Igsf10, Il34, Il6st, Itga11, Itga3, Itga7, Itgbl1, Jup,
Klf15, Klf2, Lama5, Llgl2, Lmcd1, Lmo7, Lox, Loxl2, Lpp, Lrp4, Lrrk1, Macf1, Magi3, Marcksl1, Megf6, Megf9, Mest, Mmp14, Myh14, Nedd9, Nid2, Npr3, Nrk, Nuak2, Numbl,
Oxr1, Pacs2, Pak3, Pappa, Pbxip1, Pdlim2, Pea15a, Peg3, Penk, Per3, Phldb2, Phyh, Pi15, Plb1, Plcg1, Plekhh2, Plpp1, Pltp, Plxna1, Pou3f3, Ppp1r3c, Prex2, Ptpn14, Pxdn, Pmp22,
Rbpj-ps3, Rcan2, Rgl1, Rhob, Rnf145, Rtl3, Scd1, Scd2, Scn3a, Sema3b, Sema3d, Sema3f, Septin11, Serinc5, Sertad4, Sesn3, Setd7, Sft2d2, Sgk1, Sh3d19, Shisa4, Slc12a4, Slc16a2, Smo, Smpd3,
Sorbs1, Sorbs2, Sorl1, Sort1, Sox9, Sptan1, Sptbn1, Srebf1, Srpx, Stat5b, Svep1, Synpo, Syt8, Tbl1xr1, Tbx15, Tcf4, Tead1, Tef, Tet3, Tgfbr2, Thbd, Thbs1, Timp2, Tle5, Tln2,
Tmem132a, Tmsb4x, Tnc, Tnfrsf11b, Tns2, Tns3, Tox, Tpcn1, Trp53inp2, Trp63, Trps1, Ttc28, Tuba1a, Tubb2a, Tubb2b, Ucma, Utrn, Vcl, Vgll3, Vim, Wdr6, Zbtb20, Zfp516, Zfp521, Zfp708

Down-regulated or lower (250):
Dlk1, Cdc20, Gsto1, H2az1, Spp1, St3gal1, Col6a1, Prrx2, Ngf, Col6a2, Meltf, Oaf, Stc2, Hr, Hmgb2, Rtl8b, Ass1, Ca3, Gas2l3, Serpinb8, Crlf1, Gdf15, Ltbp3, Lgr4, Btg1,
Junb, F13a1, Peg10, Fabp4, Ifi204, Stmn1, Ncaph, Enpp2, Ckap2l, Spc25, Tfrc, Ccl9, Wars1, Slc25a5, Grem1, Cbx3-ps6, Entpd5, Ap1s2, Abcb1a, Sdc3, Pcsk6, Klf10, Hint1, Lcn2, AIM1,
S100a6, Prdx1, Cenpa, Fbln7, Tuba1c, Dnajb9, Smoc2, Coxfa4, Klk10, S100a13, Pcolce2, Slc2a1, Lrrc17, Erh, Slc37a2, Cntnap3, Pparg, Hspa5, Cdk18, Tacc3, Fabp7, Cav1, Dysf, Atoh8, Gclm,
Snai1, Ran, Dap, Rfk, Itga6, Plpp3, Ltbp2, Smad6, Kif20a, Ttyh2, Lgals3, Dkc1, Uxs1, Loxl3, Csf1, Fxyd5, Col14a1, Hey1, Ifrd1, Parm1, Mmp3, Ctsk, Dut, Man1a, Aldh1l2,
Slc20a1, mt-Nd3, Smad7, Apln, Snai2, Lpl, Arl14ep, Tpx2, Anln, Pcdh7, Fgfr3, Slco2a1, Gpnmb, Serpine2, Hspb6, Fosl1, Pfkp, Rassf5, Chsy3, Tmem97, Sp7, Ca6, Angptl2, Mt2, Slc7a3,
Plp2, Hmmr, Hmgn2, Cd109, Iqgap1, Ube2c, Gcnt1, Knstrn, Gm29397, Sqstm1, Depdc1a, Prss35, Emb, Tnfrsf12a, Adamts1, Ccnb1, Fgf2, Pkdcc, Tsc22d1, Gdf10, Nqo1, Prc1, Sned1, Avil, Sigmar1,
Plaur, Ano2, Ranbp1, Hmga1, Gm20431, Emp2, Erlin1, Plxna2, Rab3b, Kif26b, Shmt2, Cdca3, Gja1, Clcn3, Cgref1, Ckap2, Csnk2a1-ps3, Unc5b, Fth1, Cebpa, Myoc, Aqp1, Ube2v2, Plxnd1, Hmga2,
Id2, Tpm2, Pdzrn4, Anxa8, Pkp2, Adamts9, Stbd1, Loxl4, Lgr6, Nudt4, Nrn1, Rbbp7, P3h2, Atp1a1, Metrn, Dnajc9, Thbs2, Tgfbi, Steap3, Fabp5, Plxdc2, Srxn1, Nek2, Pxylp1, Pex11a,
Top2a, G0s2, Tinagl1, Rrm2, Rnd1, Ccna2, Racgap1, Emp1, Prrx1, Pim3, Rpl14-ps1, Tnfrsf1b, S100a4, Cytl1, Orai2, Vasn, Smad9, Plk1, Dlx2, Hmox1, Cd24a, Mrc2, Mt1, Chad, Pbk,
Ednrb, Wif1, Snx9, Gpx3, Timp1, Rps13, Anp32b, Rps18, Rom1, Tcea1, Steap1, Htra3, Prpsap2, Ank, Ptgs2, Cd36, Fzd9, Dpysl3, Cluh, Ctxnd1, Nrxn2, Gm10053, Abcb1b, Gnb4, Cd44

Study: GSE85148
